MED10
Homo sapiens, CM4AI KOLF21J CRISPRi Gene Perturbation Atlas, Harmonizome

Up-regulated genes (260):
TSPAN18, ZNF19, ATP13A3, LIMS2, EIF3CL, IL6R, PHOSPHO1, RAD51D, CAGE1, SPMIP8, TAS2R60, FXYD2, GIPC3, CNTN5, CLEC5A, LSMEM2, PRSS36, CFAP126, ANGPTL8, PNLDC1, C6orf132, AJM1, ALG11, SLC39A12, CEBPZOS,
ILDR2, BLTP3A, NXNL1, CALCA, NXPH4, OPALIN, TAPBPL, CCBE1, PITX3, CBL, LAMB4, AHSG, EIF2S3B, CGAS, ZFP92, TEKT2, FCER1G, COMMD5, CIMIP2B, TTR, FABP12, FAM221B, PLET1, CENPX, MLLT6,
ARSK, ALKBH6, SMIM11, OPA1, ARMC3, KRT86, CLDN10, APOH, ACP3, KRTAP9-9, THTPA, LOXL4, COL6A5, RBFOX3, RGS4, CAMK1G, SIX1, XKR3, SLK, PRDM6, GUCA1B, SLC38A3, MYH1, SIRPD, EZHIP,
RIF1, AEBP2, NPIPA7, GMNC, CILK1, GRHL3, CLCN3, SLC25A34, LRRC56, ARHGAP36, RAPSN, NECTIN4, NKIRAS2, ITPKC, NGB, TPTE, RORC, EFCAB9, PDZRN3, SAMD5, DOK7, FMO3, SLC22A14, ROM1, MGAT4D,
RNF227, SLC22A6, LRRC46, CRTAM, CNOT2, LOC124903233, YY2, LMX1B, GDPD2, CASP4, LCN2, PROKR1, DDX4, GARIN6, AK5, CRLF2, LSMEM1, MMRN2, LIPC, PLCD4, UTS2B, TMEM203, TMOD3, ZKSCAN5, BST1,
OTP, SYNJ2, ALOX12B, XRRA1, TMEM176B, LY6G6D, MR1, SLC15A5, EPRS1, CCDC116, SLC25A47, ZMYND10, RHCG, CLRN1, TGFBI, CFAP107, TRIR, CATSPERH, ADH7, DDX11, VSIR, MMP1, TACR2, DEAF1, RGS16,
CCNI2, FAM216A, SLC46A3, PIBF1, CYP2C18, NLRP9, MISP3, BMAL1, ZNF221, LEKR1, SCNN1D, MYCT1, LTBP2, RNF17, GPR55, PCDHGB1, C7orf57, NXPE1, CYSLTR2, GOLGA7B, GNRHR, ASIC4, FETUB, F2, IYD,
MINAR2, RSPO3, APOLTP, LGSN, ULBP3, EFCC1, GORASP1, SNX31, XKR8, CLIP3, UPK3B, SLC36A2, KLLN, AKR7A3, CARNMT1, MAGIX, IL2RA, KCTD6, FCN3, ABHD15, C6orf163, F5, SH3YL1, TRPC7, MAP6,
ACOT1, GIMAP4, OR14A16, TMEM128, TMEM176A, SDR16C5, ZC2HC1B, PFN4, TMEM190, EVI2A, SRRM5, BTNL9, CAMK2A, LRIT3, GPR22, SCARF1, PCDHB15, PSPC1, SLC11A2, CFAP210, NOXA1, SERBP1, ARRDC5, XRCC1, PARP15,
GBX2, CASP2, SHCBP1L, TATDN3, GABRA2, FRK, DIXDC1, GPR83, ZNF100, ANKRD63, GPR179, NPIPA8, SIGLEC1, DUSP28, ABCD2, MGARP, ZAR1L, HNF1B, MOBP, GJC2, S100G, ALX4, ADH4, RAD18, TMEM71,
YTHDF1, ELFN2, C1QTNF9, NINJ1, KCNE4, DBX2, NIM1K, SLC35D4, INHBC, TMEM233
